# K562 TMP195 100NM 24H

Organism: Homo sapiens
Source: Enrichr library Sciplex Drug Perturbation Signatures 2025
Set type: genes differentially expressed after treatment with a drug or compound
Resource: https://jaspar.elixir.no/

Up-regulated or higher (499):
MACC1 CHFR SMC3 CD58 DESI2 ACO2 CD63 TMEM245 CRADD PPP2R5A RAB10 SUMF1 RAP1GAP PSME3IP1 CNTNAP2 VWA8 SUCO THADA EIF2B3 PAN3 PTPRB TSPAN5 LMO2 RAB27A SARS2
KLHL20 COMT CR1L SREBF2 PUF60 FARS2 NUFIP2 PCSK6 LTAP1 STXBP5 UBAP2 FCHSD2 GTSF1 YEATS2 ZNF451 HLCS HERC4 RGS20 YIF1B TRAPPC13 DYNLL1 KDM3B B2M HDAC2 MGAT5
WDR89 CD46 TMEM135 CRPPA OSTF1 ESRRB FANCM SLC25A13 CLOCK FLT1 RSRP1 MICU1 MCEE CKAP2 DENND1A FAU GOLGA8A IKZF4 ATP6V0A1 TADA2A EIF3B LIN9 MYO3B ATL3 CNNM4
SH3GL1 ZMYM2 MUSK SFTPA2 CFLAR PKN2 APBA2 PPP6R1 ADAMTS3 BPTF NPLOC4 UTP4 NSUN2 SNX6 DNAH14 SPIDR SENP6 ORC4 RPS6KA3 NME7 TMEM161B ATG4C NIPSNAP1 ADGRE5 ANXA1
NBAS JUP ARHGAP21 LIN54 MRTFA CHCHD2 PEAK1 ETF1 TBXA2R IQGAP1 UBXN2A ATG7 BTBD9 DCAKD MCTS1 SMG7 RFX7 RPS14 BABAM2 PKM MAP2K5 GOLGA2 WNT5B SSBP2 YDJC
RCOR1 COPB1 HNRNPR MARCHF3 SNX1 ENOSF1 PRKCQ PAXIP1 CNTN5 SRP68 TRAPPC10 USP34 HBA2 GPATCH8 NSUN4 USP22 ABO RAB11FIP3 PARD3B PI4KA SLC25A16 INO80D TENM1 AP1B1 SLC4A7
SLAIN2 FBXO46 VMP1 ACTR3C PRP4K RLF ACBD3 RAB5A UNC13D SYCP2 PHACTR4 OSBPL8 TOP3B STAT3 PLCL1 ARID1A MAML2 TRA2B PDCD11 ATP5MC3 PPP2CB P4HA1 ZNF623 CUL1 OGA
CNOT7 SASH1 GLYR1 SMYD3 DCTN6 GCH1 SFMBT2 DMD DLGAP3 RERE RAB7A KCNQ5 ELP4 NPEPPS PPIA RPS12 ITPR1 KPNA4 IQCK FBXO28 NOP58 MRPL13 MEF2C SF3A1 CAMTA1
MICAL3 GTF2H1 DOT1L TRAM1 COP1 CPED1 FOXO3 IMMP2L NSMCE2 CPQ GDI2 ADGRL1 EP300 CPEB4 PSMC6 TP53BP1 ELP2 NDUFA5 ASPM CLPX AGPS NDUFV3 TRABD BLTP3B MINDY3
GK5 PPIL4 ASXL2 EGLN1 MARK3 TIMM44 ARHGEF12 ETFDH EDEM3 RUNX1 GOLGA4 BRINP3 CYBRD1 NEK1 MPPE1 GNAQ THSD4 PABPC1L SDCCAG8 MAP4K4 TSEN2 MPG PDE3B MACF1 FBXL5
TMEM183A ANXA11 ESYT2 CDK8 ARL15 TLK1 MMADHC RPS6KB1 USP33 BAG2 SBNO1 ANK3 ASCC1 DNM2 NR6A1 TGFB1 ARHGAP15 RIPOR3 HIVEP3 SPC25 ZZZ3 ATP6V0A2 HNRNPM AURKAIP1 TTC13
IKBIP CCT7 SLC35F2 NFIA MAP4K3 U2SURP GATAD2B COLGALT1 NDUFB9 STX7 MRPL41 CLINT1 PARD3 GMPR RHOBTB3 EPS15 PTPRA MYO18B GAPDH VTA1 MRPL48 ITGA2B OGDH ADNP FBXL2
CBR4 PRKACB TPST2 TNRC6C RAB27B PATL1 KLHDC10 PLEC SCFD2 FOXK1 BSDC1 RAP1A SRBD1 DCAF6 SH3KBP1 GLO1 LARS2 GSTK1 TFCP2 RPS6KC1 DEF6 ARID1B LOC112694756 WDHD1 NR1H3
G3BP2 ROBO2 MSMO1 PEX3 RPL8 CEP89 STAT5B DNAJC1 BCLAF1 PRKAG1 GRB10 CDK5RAP2 MAN1B1 ZFPM2 SEC24A LATS1 XRCC2 RNF213 PAK1IP1 COPA SNRPD2 AMMECR1 TCEA1 LMBR1 PMS2
MYADM ATP5F1D CMC4 TMEM69 EXOC6B PAIP1 RNASE12 MMAB GRIN2D RABL6 URM1 KYAT3 SORBS1 AK4 STX18 PTGES3 ZNF142 CAMKMT NOL3 RFX3 SRPK2 ADD2 SPG11 HBG2 CADM2
TFB1M KPNB1 PITPNB LPIN2 CNST EGFL7 ALKBH1 CFH ARID4B CCND3 NUP43 MYO16 FAM234A PCDH9 HBA1 NIBAN1 SYCP2L RHD SEC24C RAD18 URB1 SMC6 DHX8 BCKDHB EIF5
LRIF1 TBL1XR1 NUP205 CNKSR3 ECD NUCB1 XPR1 THRB CDC42BPA DCAF7 PACS1 E2F6 FAM13A CLIC4 TBPL1 PTBP1 NELFCD CIAPIN1 HDAC7 GATAD2A RIOK3 ACTG1 NCAPG KAT6B WASF2
NCAPD2 DHRS3 SENP7 MYCBP2 NUP214 ZC3H18 RPL31 CHD4 MECP2 ZCCHC7 GEMIN5 RNF38 CLPTM1 LDHD PSMC2 PRPF4 CMIP ADARB1 CEP85 DYNC1H1 RUNX2 WWC2 REL H2BC11 GNGT1
TRPC4AP COL6A3 LRRC58 MIB1 TTC1 AK3 TUT4 ZXDC EPC1 TBXAS1 PCNT LRRC61 ELL2 PRELID2 GFOD1 MYL6B HSPA4 CUX1 SMAD3 STAU1 WDR70 B3GALNT2 MAPK1 FARSA EZH1
TBC1D5 GNA12 HBG1 UBQLN1 TMED3 IL6ST APOLD1 FAM222B CHD3 WAPL THEM4 FAF1 ATG10 HEATR1 CHCHD3 SORT1 HNRNPA2B1 NFX1 ALDH1A1 NIPA1 ATP2A2 STEAP1B BDP1 RANBP9

Down-regulated or lower (500):
AATF ABCB9 ABCC5 ABL2 ACBD6 ACSL4 ACTN4 ACTR2 ADAMTS14 AEBP2 AFDN AFF1 AGAP1 AKAP10 AKIRIN1 ALDH1A2 ANKRD10 ANKRD17 ANKRD26 ANO10 ANP32B ANXA7 AP3B1 APOO APTX
ARHGAP18 ARHGAP6 ARRB1 ASAP1 ATAD1 ATAD2B ATAD5 ATF7IP2 ATL2 ATP1A4 ATXN2 B4GALT1 B4GALT5 BACH2 BCL2L1 BCOR BICRAL BIN3 BIRC6 BLTP2 BRCA1 BRD4 BRI3BP BTRC CAB39
CAPRIN1 CASC3 CBL CCDC124 CCDC47 CCDC88A CCDC91 CCNL2 CCT6A CD151 CD2AP CDC27 CDC45 CDC5L CDK17 CDK6 CENPC CENPP CEP128 CEP192 CEP350 CERT1 CHD8 CLASP2 CLEC16A
CLIP1 CLIP2 CMTM4 CNOT1 CNOT10 COA1 COASY COG5 COPS2 CPEB1 CPSF2 CREB3L1 CSE1L CSMD1 CSNK1G2 CSTPP1 CTBP2 CTDSPL CTNNAL1 CXXC5 CYRIB DBT DCAF10 DCP1A DDI2
DDX1 DDX17 DEAF1 DHCR24 DHDDS DIAPH1 DIS3L2 DLGAP5 DNAJB6 DNAJC3 DNAJC5 DNAJC7 DNASE2 DNMT1 DRC8 DSCAM DTNBP1 DYNC1I2 ECSIT EEF1D EEF2 EHBP1L1 EIF3A EIF3H EIF4G1
EIF5B ELOF1 EPC2 ERC1 ERI1 ESRRA ETV6 EXOC6 EXT1 FAM135A FAM168A FAM193A FASTKD1 FBXO17 FBXW7 FBXW8 FER FHIT FKBP15 FKBP5 FOXJ3 FYCO1 GAB2 GABRG3 GAN
GART GATAD1 GBE1 GCDH GCLM GGA3 GINM1 GLG1 GMCL1 GNB1 GPBP1 GPBP1L1 GPC5 GPHN GPR107 GRSF1 GSE1 GSK3B GUSB H2AC6 H4C8 HBE1 HDGF HELZ HERC1
HIBADH HIPK3 HIRA HNRNPA3 HOMER2 HPCAL1 HSP90AA1 HSPA5 HSPA8 HSPA9 IARS1 IDH2 IFT25 IGF2BP2 IGF2BP3 IMMT INTS6 IQCB1 ITCH ITPRIP JAK2 JARID2 JMJD1C KANSL1 KAT6A
KDM2A KHDRBS1 KIAA1958 KIF20B KIF5B KLF3 KLHL22 KMT2C KRI1 KRT8 KYAT1 LAMB1 LAMP2 LARP4B LCORL LDLRAD3 LIMS1 LIN28B LPGAT1 LRP12 LRRC8B LRRFIP1 LRRFIP2 LSM14A LTN1
LYRM4 MACO1 MAN1A1 MAN2A1 MAP2K2 MAP4 MAPK6 MAPKAP1 MAPKBP1 MARCHF6 MARK2 MARK4 MBNL2 MBOAT2 MBOAT7 MCAM MCM4 MED13 MED13L MED15 MEIS2 METTL16 MGRN1 MINDY2 MIPOL1
MKI67 MKLN1 MLEC MMS22L MROH1 MRPS10 MRPS27 MSN MTDH MTHFD1L MTIF2 MTREX MYDGF MYH9 MYO9A NAA15 NARS2 NBR1 NCAM2 NCAPG2 NCOR2 NCR3LG1 NDC1 NDUFB7 NEDD4
NFAT5 NLRP1 NMT1 NMU NOL4L NPAT NPM1 NR2C2 NRF1 NSD1 NUMB NUP107 NUP153 NUP155 OPA3 OTUD7B P2RX1 PA2G4 PAICS PBK PBRM1 PCBP2 PCYOX1 PDCD10 PDIA3
PDS5A PEX14 PFKFB3 PFN1 PGPEP1 PI4KB PIAS1 PICALM PIK3CB PIKFYVE PIP4K2A PITRM1 PLA2G12A PLEKHA5 PLIN4 POLR2A POU6F2 PPFIA1 PPM1E PPM1F PPM1G PPP2R2A PRKAR1B PRKCA PRKCSH
PRPF40A PRRC2B PSMA1 PTP4A2 PTPRS QKI QRICH1 R3HDM1 RAB31 RACK1 RAI1 RAI14 RANBP10 RAP1GDS1 RBBP6 RBM10 RBM15 RBM6 RCL1 REEP3 REPS1 RHAG RHEB RHOH RNF157
RNGTT RNPEP ROCK2 RPF2 RPL12 RPL15 RPL22 RPL23 RPL29 RPL35 RPL35A RPL37 RPL37A RPLP0 RPLP1 RPRD1A RPS16 RPS8 RPTOR RSBN1 RTF1 RUFY2 RYBP SACK1A SAMD4A
SATB2 SCLT1 SDHB SENP5 SEPTIN11 SETD5 SETX SFSWAP SFXN1 SH2B3 SHLD2 SIK2 SIL1 SIPA1L1 SLC19A1 SLC1A5 SLC25A21 SLC27A5 SLC2A13 SLC30A9 SLC31A1 SLC38A1 SLC6A6 SLC7A11 SLC7A6
SLCO2B1 SLMAP SLX4IP SMARCC1 SMC4 SMG6 SND1 SON SREBF1 SRGN SRMS SRP72 SRPK1 SRRM1 SSH2 ST3GAL2 ST6GAL1 STAG2 STIM1 STRBP STT3B STX5 SUCLG2 SUPT3H SYMPK
SYNJ2 TAC4 TACC3 TAF15 TAOK1 TASOR2 TCF12 TCP1 TEAD1 TET1 TET3 TFRC TIAM2 TIMM23 TIMM9 TLE5 TMBIM6 TMEM120B TMEM165 TMEM87A TMOD3 TNFRSF1B TNRC18 TOR1AIP2 TPM3
TPP2 TPX2 TRAPPC11 TRIM33 TRIM44 TTC28 TTC33 TYK2 TYW1 UBA2 UBAC1 UBAC2 UBAP1 UBE3A UBR1 UBR4 UBXN7 UNKL UQCRC2 USP25 USP32 USP47 VAPA VCL VEZT
VIM VKORC1L1 VPS13C VPS13D VPS45 VRK1 VTI1A WASL WDR12 WDR76 WTAP XPO5 XYLB YIPF6 ZC3HAV1 ZDHHC20 ZFAND6 ZFR ZKSCAN1 ZMYM4 ZNF106 ZNF148 ZNF609 ZNF800 ZZEF1
